# RPS27A

Organism: Homo sapiens
Source: Harmonizome dataset LINCS L1000 CMAP CRISPR Knockout Consensus Signatures
Set type: gene perturbation
Association: gene-gene associations by differential expression of gene A following perturbation of gene B
Measurement: gene expression by L1000 assay

ribosomal protein S27a. Ubiquitin, a highly conserved protein that has a major role in targeting cellular proteins for degradation by the 26S proteosome, is synthesized as a precursor protein consisting of either polyubiquitin chains or a single ubiquitin fused to an unrelated protein. This gene encodes a fusion protein consisting of ubiquitin at the N terminus and ribosomal protein S27a at the C terminus. When expressed in yeast, the protein is post-translationally processed, generating free ubiquitin monomer and ribosomal protein S27a. Ribosomal protein S27a is a component of the 40S subunit of the ribosome and belongs to the S27AE family of ribosomal proteins. It contains C4-type zinc finger domains and is located in the cytoplasm. Pseudogenes derived from this gene are present in the genome. As with ribosomal protein S27a, ribosomal protein L40 is also synthesized as a fusion protein with ubiquitin; similarly, ribosomal protein S30 is synthesized as a fusion protein with the ubiquitin-like protein fubi. Multiple alternatively spliced transcript variants that encode the same proteins have been identified.[provided by RefSeq, Sep 2008] (NCBI Entrez Gene Database, 6233)

Increased expression (250):
HSPA1A, LTF, TUBB2A, JMJD6, EZR, CEACAM6, EFHD1, CD55, CXCL8, NDRG1, RAB11FIP1, BAG3, ARID4B, USP3, BPGM, KRT7, CDKN1A, SCGB2A2, USP47, SMAD7, PTPRE, AZGP1, INSL3, DNAJA1, YES1,
ZNF394, S100A9, TEX10, S100A12, SLC2A3, TUFT1, RASSF2, INSR, RAPGEF2, IFRD1, MICAL2, FASTKD5, CEACAM1, PERP, ELANE, MYO6, YPEL5, CHD1, MAP4K3, PRTN3, CNOT4, S100P, FOXJ3, IPO13, ADM,
PEG10, PELI1, FNDC3B, LCN2, SPAG9, TM4SF1, CSRP2, MAPKAPK2, GPRC5A, P4HA2, GADD45B, PPP2R5E, RIOK3, EIF2AK3, MACO1, CALML5, SLC39A14, MT1X, OSER1, DHRS2, RBPJ, TP53BP2, RNF11, HSPA4L, TGFA,
IST1, GLS, YTHDC1, ITM2C, BCL3, AZU1, GABARAPL1, PXDC1, DNAJB9, SMURF1, CUL3, TUBB2B, HMOX1, PHLPP1, ZNF91, MIR22HG, IER3, ZYX, PPM1B, RSRC2, TMEM41B, PFKFB3, SWAP70, CLPX, DSP,
MSMB, MKRN1, AKIRIN1, PLIN2, PRG2, HBD, CRY1, TRIB1, CD2AP, RAP1GAP, SLC38A1, ABCG2, MAP1LC3B, SALL1, RRBP1, NXN, PSMD12, COBL, MSX1, ANKRD12, CREB3L2, DEFA4, TPM4, MTCH1, PSME4,
NCOA3, ANGPT2, LIMS1, CEACAM8, COL9A2, JMJD1C, PPP1R15A, ATP1B2, LRPAP1, HSPH1, HBEGF, RCAN1, HECA, F3, GSPT1, RALA, STK24, RHOB, TOP1, RTN4, NECTIN2, PRKRIP1, NEU1, DNAJC2, SEC24B,
ATXN7, FBN2, PSEN1, SEC24A, RORA, AGT, ARFIP2, SEC14L1, DENND5A, CHIC2, BAZ2A, KLF10, ACSL1, DUSP5, ITGAV, GFPT1, S100A8, NDEL1, NPC1, DUSP10, ENAH, CRCT1, WAC, BMP2, SIK1,
LITAF, GJA1, YBX3, MAP7, RND1, RYBP, SRPK1, YY1AP1, PGGHG, ARID1A, DDX3X, ARID5A, EDNRA, KIF5B, TCP1, QPCT, GCNT3, PPP2R2A, C3orf52, DNAJB6, KCMF1, KPNA4, RGCC, SENP6, PPME1,
NXF1, KCTD5, HERPUD1, ADAMTS5, ZNF586, KDM6B, INHBA, IL11, NOL3, OSBPL2, AHSP, AHCTF1, LPIN1, CSNK1E, GAREM1, GNL2, AKAP8L, PLIN3, RAB9A, CHORDC1, PTN, ADA, SDC2, TSC22D2, ASCL1,
RBM25, BRD4, CXCL5, DNAJB2, SFTPB, PRKCD, RRP12, PUM1, PLEKHB2, CCDC88A, ELL2, RNASE2, SRGN, TGFB1, ARHGEF7, SRRT, GATAD2A, MAP7D1, JUNB, GABRP, PPFIA1, SAR1A, FKBP14, BUD31, ABI1

Decreased expression (250):
C2CD5, CXCL12, CCNB2, RPA3, ADH1B, GPNMB, THYN1, CHEK2, RNASEH2A, CCNA2, KIF20A, ASPM, KRCC1, TMT1A, IGFBP2, PRIM1, CDCA4, C7, STEAP1, BEX3, DLGAP5, LSM5, LIG1, CIRBP, ARMCX2,
CDK1, PRUNE2, DDB2, NDN, UBE2C, HMMR, HAUS4, GGH, ZDHHC4, GINS1, RXYLT1, MRPL57, ERAP2, HADHA, KIF14, SUCLG2, MLLT11, OIP5, PAN2, GSPT2, ELOVL6, PLGRKT, NIPSNAP1, LY96, ALCAM,
WASHC3, CHMP4A, ESD, CENPF, NETO2, BCHE, ACP6, FOXM1, TP53, ADIRF, GPX2, AHNAK2, ZWINT, MSRB2, DUT, CDC7, POLE2, SPG11, MRPL19, ADI1, UNG, LAGE3, AGA, ERI2, IFIT1,
PIGP, DHRS1, AKR7A2, CDKN3, ITGB3BP, FAM111A, ITGAE, CSTF2T, NUDCD3, TMSB15A, ASF1B, MTARC1, FEZ1, TMEM106B, DHFR, NUP37, LANCL1, ADRA2A, HPF1, CEL, PRKACB, ARB2A, PMS1, DPYSL3, OAS1,
NEK2, CPVL, C11orf71, RFC4, NUDT1, TOP2A, MLH1, UBR7, BIRC5, TIMM8B, PLN, GGCT, RMI1, PCYOX1L, SCAND1, HSD17B8, FOCAD, DMAC2L, TP53TG1, TRIP13, TCTN1, NUCKS1, CAV1, SMC2, MRPS16,
KLHL9, ETFB, CDC20, ATRAID, RARRES2, GCHFR, DERA, LCMT2, TDP1, SHMT1, TTC31, CDKN2C, CD36, DET1, DPAGT1, BDH1, TIA1, MELK, C1RL, UCHL1, NSL1, GEMIN2, GMPR2, NHS, CHRDL1,
CDK4, LYPLA1, TST, GSTM3, TMEM47, RMDN1, NIF3L1, SRPX, FANCG, CH25H, TMEM126B, TPGS2, FANCI, TNFSF13B, BNC2, PLK1, CDC25B, FXYD3, NDUFB1, FHL1, NMU, EGR2, DPYD, SORD, ALDH6A1,
CXCL14, MAD2L1, IFI27, MTHFD1, PBK, TMEM106C, GALNT12, OXLD1, TRMT5, ALG6, MCM5, ASH2L, NCAPD3, CAD, KIF4A, POP5, EFCAB11, PTGIS, DEPDC1, CCDC90B, HOXB7, DGLUCY, OAS2, EFEMP1, CBR3,
ARPC5, IGF2BP3, CTSC, MAT2B, PTTG1, COMMD10, CTSK, DCXR, H2BC5, JCHAIN, DTYMK, GSTT1, CEP55, GALE, ICA1, SH3BGRL, MDH1, IMPDH2, VWA5A, H2BC12, SLC35A5, H2AC25, EMC9, DDX60, ZNF589,
NCKIPSD, BUB1, PRDX3, UQCR11, RAD54B, BDH2, NSMAF, STAT1, CSTA, HSPB7, RWDD2B, SRSF1, SIRT5, ASF1A, EIF1AY, AMZ2, POLA2, SLC25A46, ANKRA2, AKR1C3, RUVBL1, PCMTD2, NEIL3, PRAF2, SLC35A1

Link: https://ncbi.nlm.nih.gov/gene/6233
